Organism: Rattus norvegicus
Source: Enrichr library DrugMatrix
Set type: genes differentially expressed in rat or human cells and tissues after a compound
Resource: https://ntp.niehs.nih.gov/drugmatrix/

Up-regulated or higher (318):
Stac3, Agpat2, G0s2, Map2k5, Ube2l6, Irf7, Psme2, Ece1, Cyp4f6, Tmem14c, Nit2, Id2, Cox14, Cox7b, Uqcc2, Tars1, Sqor, LOC682398, Hprt1, Serpind1, C1qa, Ldhal1, C5h1orf50, Aif1, Nr0b2,
Mrpl30, Ldha, Dus1l, Pgk1, Cyp3a23-3a1, Cnppd1, Usp18, Ppp1r3c, Crat, Lrp1, Sc5d, Amacr, Rps15, Hp, Ndufb8, Cyp2e1, Csrp1, Sdhb, Ppp1cb, Abcb6, Gpnmb, Inhbe, Serpina3c, LOC120101643, Tacr1,
Kmo, RGD1565889, Nit1, Gnmt, Txndc12, Ctsf, Tmt1a, Rida, C18h18orf32, Mif, Ahcy, Fdft1, Babam2, Amfr, Mmp14, Gfer, Rbm10, Atp5mc1, Urod, Pon1, Chmp5, Tst, Sdhd, Cops4, Napa,
Cyp2c11, Naxd, Nubp1, Hspe1, Pttg1ip, Papss2, RGD1561181, Foxa1, Akr1a1, Mrps23, Rhot1, Rps17, Nr1h3, Apoc1, Tor1a, Gnpnat1, Adhfe1, Pdcd2, Acaa2, Acsl1, Selenof, Urah, Cmtr1, Msrb1, Pgam1,
Slc22a7, RT1-Da, Ephx2, Rps6, Cyp3a9, Nedd4l, Jtb, Fcna, Gstt3, Acadm, Txndc15, Tmem205, Popdc2, Cd14, Glod5, Pah, Commd6, Dcxr, Ldaf1, Ttn, Cbs, Ces1c, Cyp3a18, Tmem256, Dpyd,
Dnase1l3, Rab17, Tmem150a, C4bpa, Ndufa10l1, Mrpl18, Crym, Prodh1, Serping1, Ntmt1, C1qb, Cept1, Maob, Psmc4, Copz1, Slc46a1, Ccdc126, Atp6v0b, Tmem50a, Asgr1, Terf2ip, Cyb5b, Plcg1, Haao, Mpst,
Tagln2, Rpl32, Cyp2a2, Brk1, Stx18, Atp5po, Sod1, Fmo3, Sult1a1, Clpp, Abcb11, Tmem176a, Sigmar1, Osgin1, C4bpb, Phpt1, Ctsh, Lamp2, Pnp, Arl6ip5, Hsd17b6, Psma5, Crem, Ninj1, Mrpl14,
Il1rap, Fmc1, Eif4a1, Psmb7, Cyp2c22, Chst10, RGD1309362, Hacl1, Tgoln2, Med1, Smim14, Plekhb1, Nsun2, Ugt2b15, Rpl29, Inmt, Cd63, Birc2, Hmga2, Timm10b, Gcgr, Macrod1, Serpina10, Sparcl1, Nqo1,
Cd302, Actl6a, Egfr, Isca2, Churc1, Pecr, Slc25a30, Gjb1, Fbxo9, Fmo5, Apoa2, Tyrobp, Cyb5a, Grpel1, Nlrp6, Clec4f, Ciao2a, Mst1, Cpn1, SULT1C1, Htra1, Serpina3m, Psmb4, Eef2, Nlgn2,
Rpl10, Eci3, Cul3, Sdf2l1, Gckr, Cyp1a2, Kdelr1, Mrpl16, Cpq, Csnk1d, Cdh1, Lsr, Clu, Rpsa, Sertad1, Glyatl2, Tfam, Eif5, Ugdh, Gls2, Nfe2l2, Os9, Jagn1, Rab29, Papolb,
Ppa1, Rhoa, Sult2a1, Clta, Snrnp27, Mlycd, Pgrmc1, Oas1k, Cfi, RGD1564906, Adora3, Phlda3, Selenbp1, Atp5mf, Dnajc3, Uso1, Tmem223, Uox, Pcca, Uqcrh, Atp6v1f, Bsg, Psmb3, Acadl, Helz2,
Decr1, Psmd2, Mrps35, Orm1, Azgp1, HIST1H4B, Cnn3, Ctsl, Isoc2b, Npc2, Pfdn1, Mrps33, Itih3, Mrpl28, Irf9, Rps3a, Tmem126a, Apoa5, Gk, Lcat, Psme1, Ehhadh, Gsap, Psmc2, Acads,
G6pc1, Bola1, Alad, Cyp2c6, Ctss, Usp3, Asgr2, Rcl1, Hsd17b10, Slc22a1, Eif2s1, Txn1, Vdac3, Prxl2b, Ivd, Atp5mc2, Adra2b, Bag3

Down-regulated or lower (282):
Perp, Vdac2, Acsl3, Ceacam9, Myadm, Fabp1, Pabir1, Pck1, Arhgef19, Ccl6, Gamt, Thada, Hmgcs1, Retsat, Reep6, Tubb4b, Serp1, Gnb1, Dpys, Ctsc, Scp2, Atp5f1d, Ubl3, Acsm2, Arl8b,
Tln2, Mal2, S100a16, Timm8a1, Stt3b, Abi1, Egln1, Ccdc47, Katnbl1, Cdv3l1, Sult1e1, Ibsp, Slc22a18, Ddc, CES5, Srm, Apoa1, Kcna2, Aldh6a1, Nudt21, Ethe1, C3, Bri3, Ftcd, Itih4,
Tcp1, Ephx1, Rpl6, Prkd3, Mbl1, St3gal6, Rpl23, Otc, Aldh3a2, Khk, Bckdhb, Acta2, Psmg1, Spcs3, S100b, Fads2, Slc38a2, Tob2, Dhtkd1, Mxd4, Ndufb5, Myd88, Gstm1, Gsta3, Gbe1, Cp,
Fmo1, Tsc22d1, HSD3B, G3bp2, Ei24, Ndufb11, Atp6ap2, Gys2, Ppp2r1b, Ptgr1, Rnase4, Rps11, Manf, Plpp3, Acox2, Vps51, Mpc1, Pgap6, Usp5, Copa, Akap4, Hnrnpk, Erlin1, Ankrd13c, Apoe,
Immt, Csad, Nupr1, Baat, Rrp7a, Rbm25l1, Npm1, Cideb, Erp29, Ssx2ip, Zfand6, Psma6, Hspa5, Stard10, Cycs, A2m, Grhpr, Slc2a2, Peli1, Znrf1, Coa5, Acly, Nme2, Slc10a1, Tnfrsf9,
Sub1, Vamp4, Polg2, Anp32e, Eef1b2, Nme1, Cib1, Prph, Mgmt, Hmgn1, Mag, Acsl4, Gpha2, Slc7a12, Akr1d1, Rpl18, Trnt1, Gsta2, Tram1, Spp2, Fads1, Tarbp2, Serpini2, Esd, Tmed2,
Alb, Rps20, Sypl1, Acat1, Mrps12, Plau, Abhd8, Rbbp7, Selenop, Lyve1, Comt, Efr3a, Pklr, P4hb, Sephs2, Bkgd, Mrps5, Cavin3, Mgst1, Rps19, Tfrc, Cops9, Rpl39, Slc38a3, Vkorc1,
Cdc42, Ca3, Srd5a1, Gclm, Jade1, Ivns1abp, Serpina3n, Btf3, Nfatc4, Crot, Nipsnap3a, Pdia3, Pcbp1, Gc, Mrfap1, Gmppa, Tmed9, C5h1orf210, Nrep, Pemt, Hspa8, C1qbp, Banf1, Hadh, Dusp11,
Afg3l2, Dusp2, Sparc, Slc37a4, Fam98a, Cdo1, Dio1, Rrbp1, Fetub, Hspb3, Akr7a3, Ghdc, Cdc50a, Pccb, Nipsnap1, Ssr2, Cd74, Pum3, Asic3, Pacc1, Adh1c, Pigr, Snx5, Wbp2, Atp5mc3,
Havcr1, Hsd17b2, Sdcbp, Xylb, Atp5f1a, Rpl10a, Prodh2, Ube2b, Prdx4, Mrps25, Psma4, Ssr3, Micos10, Fh, Hrg, Shmt2, Prelid1, Cxxc5, Rbis, Rnf10, Dgat2, Emc3, Hsd3b7, LOC685548, Fkbp11,
Degs1, Herpud1, Rai14, Mgat4b, Il6r, Tmed7, Secisbp2l, Reln, As3mt, Fam162a, Tpt1, Plbd1, Trap1, Ugp2, Nnt, Fabp7, Apcs, Mtarc1, Fasn, Kdelr2, Avpr1a, Tsku, Col4a1, Upb1, Tspan12,
Trappc13, Cebpa, Ndufb10, Creg1, Hnrnpm, Plbd2

Set: Colistin-121 mg/kg in Water-Rat-Liver-1d
